Perturbed factor: NFAT5 (DataSet_03_194)
Organism: Homo sapiens
Source: KnockTF
Method: differential expression after knockdown or knockout of a transcription factor or cofactor; direction is not given

Most changed genes, in the source's order (500):
GJB2, GDF15, TNFRSF11B, F3, CXCL6, DR1, RECK, PTGIS, PRSS35, BMP2, MAFB, NR0B1, KYNU, GCNT3, MEOX2, LEPROTL1, HAVCR2, PTX3, RGS17, MMP3, NGRN, CLIC3, CCL2, THBS1, JAM2,
TMEM128, ARL5A, MERTK, MX1, TMEM14B, RRM2, MT1G, EGR2, RHOJ, NPC1, KIFAP3, RERG, HRK, RAB22A, SAR1A, IFITM1, NUDT11, NXT2, PLPP3, CXCL8, ZFYVE26, FZD4, PLAT, ANKRD10, SUB1,
AQP9, PLSCR4, RRAGD, EHD4, ELOVL6, APIP, FGF9, PAPOLA, RSAD2, PTGER4, KLF2, CXCL1, ANXA10, TRIB1, PDE1C, NPR3, PAQR3, CTSB, CD164, CDC40, CIRBP, TIMP3, LMO2, STK40, ADAMTS1,
PLEKHM1, TPM1, ST3GAL6, PFKP, KLHDC3, PITX1, CCNB2, CDCA3, HIF1A, DUSP6, VPS4B, GNPDA1, PARN, PBK, LMAN1, FBN2, NPTX1, OGFR, PLPPR4, BNIP3L, ADCY8, AKR1B10, SFXN1, ASNS, VGLL3,
TUBB3, PPL, PRICKLE1, ANXA4, SLC7A14, TRIM38, NMB, PELI2, HECW2, PCDH18, ANKRD13C, DCBLD2, GALNT16, NEK7, SUSD1, TMEM38B, MLPH, VBP1, SOD2, TOP2A, GK, VCAM1, GPX3, ANLN, LAYN,
CA12, DPP4, ZCCHC14, RPS7, DUSP3, HES6, ACADM, DKK1, GSTM3, NDP, GGA2, HDHD2, NCAPG2, SPSB1, H2BC5, RAD51AP1, TBC1D16, TRMT5, TMEM26, CGNL1, DDAH1, SNAI2, MSX1, TNFRSF14, TUBB4B,
NECTIN3, PHGDH, SYT11, TRIP13, HSPB8, CLMP, TK1, PUS7L, KIF20A, PSG5, TYMS, HMMR, PTGER2, NINJ2, ALDH1A3, PGBD3, CLCN7, MAN1C1, TFPI2, TM4SF4, E2F2, HELLS, BAMBI, TRUB1, FRAT2,
PRIM1, ALDH1A2, PERP, CENPF, ZDHHC16, GNG11, CYP1B1, ANKRD46, MYH10, CEP55, HAPLN3, RDH10, PFKFB4, MAPK13, PGM2, CDC20, PCGF6, HAND2, TXNRD1, PRORP, SLC3A2, APP, F2RL1, COIL, ANKRD28,
ATP2A2, SPTBN1, ACTR8, OIP5, USP46, CCNB1, CRIM1, GLRX, GYPC, HMGB2, FOLR3, HAPLN1, CDCA8, H2AC6, PMAIP1, HSPA2, CHMP4B, PLXNA1, TLE4, SPC24, ATP1B1, TCF3, PRC1, BUB1, RGS19,
PDIA6, ARHGAP22, DAPK2, MND1, HOXA13, OCRL, MT1E, SUPT16H, DHFR, GLS, DUSP5, EDN1, LRCH2, SLC31A2, CDC42EP3, SPRR2D, PTPN13, COL1A1, DPY19L4, CNTN3, STX1A, NNMT, PMP22, IFI44L, CD248,
ANGPTL2, FAM43B, H2AC18, CENPM, CRABP2, KLHL21, TBC1D4, RAD23B, VPS36, FHL1, PCDHGB4, POLE2, MAPKAPK3, MAPRE1, ADCY9, ID1, HSPA5, SPINK1, UBE3C, GANAB, KIF11, MAP1B, METTL5, CCNA2, CBX5,
TMEM119, ZSWIM4, H2AC25, ABCC3, RACGAP1, STXBP6, PPP1R14C, LRRC8C, LAMA4, CXADR, EXTL3, CDS2, DEFB1, PTPRG, RASD1, STAT3, CNKSR3, AURKA, MCM10, TTK, ADCY4, PHACTR2, FAM43A, LMO7, NFAT5,
ZNF664, SLC36A4, MAN1A2, UCHL5, PRPF19, DTL, ATP6V1B2, KIF2C, TUBB6, H2BC21, XPO4, ADGRG1, VGLL4, COX5A, TROAP, RANBP3L, BARD1, NUTF2, TUBB2A, CTSK, NEK2, IFI16, IRAK2, CDC42EP2, PLEKHG4,
SH3PXD2B, HPRT1, SLC38A2, UBE2T, RAB33A, MCM2, ZDHHC18, DBNDD1, RNF24, STIL, APBB3, YPEL3, LMCD1, TPM4, SPARC, PRKD1, RNF150, STARD3, HMGCR, AUP1, ENPP1, TLN2, NHSL3, AGPAT4, TMEM127,
FUS, BEX1, BST2, THAP10, SMARCD2, MRPL52, THUMPD1, RNGTT, NRROS, PLEKHO1, TMEM100, ATXN10, LDB2, XPO1, GCAT, CNN3, KIFC1, ARIH2, DEPDC1B, TXNIP, HMGN2, PLPP7, FNBP1, VIT, YWHAG,
MELK, EDNRB, RAB23, FBXO32, CDC42EP5, RABL3, IDH2, PSKH1, CYYR1, HDAC3, SLC6A6, PSIP1, PLEKHA5, RSPO3, GLYATL2, OLFML1, OCIAD2, TMEM154, UBE2Q1, TPX2, USP13, SLC40A1, MAB21L2, ODZ3, COMP,
IGFBP5, ITGB3, TSPAN17, PNLIPRP3, PSG4, ROR1, POLQ, LY96, SPIN1, FGF2, RCC2, DAAM2, STX12, MT1X, CSK, IL17RB, EXOSC2, HSPBAP1, POLR3B, ANKRD1, SLC12A8, TUBB, GPSM2, SLC20A2, CITED4,
H2AC20, TACSTD2, DUSP1, OAS1, ST3GAL5, CCNE2, IRAK1, RASL11B, ARRB1, GFRA1, MET, UBL3, KIF15, ASPM, KIF23, DOCK10, TRIM16L, MRGPRF, MCEE, IL36B, HERC5, ZRANB1, POLE3, FYCO1, CHN1,
ORMDL3, PPP2CA, SLC16A4, POMT2, EID3, MARCKSL1, ZNF317, EXT1, CHST2, KIF5B, HAS1, SPHK1, DNAJC9, GALC, LRRC8A, CHKA, MNS1, CDCA5, TNFAIP3, PCCA, ZBTB44, SPRY2, NEDD4L, ZNF616, KIF5C,
CDT1, CDKN2B, HECA, LYPLA2, RPL28, MCM6, CD55, PDE3A, CCL5, EMC6, PRPF8, ADRB2, CLDN23, MAN2A2, DIAPH3, ERO1A, COL3A1, CTDSPL2, ARHGAP10, PRPS1, RBPMS2, CKB, RRM1, KLHL42, UGCG
